LJP007 A549 24H-NVP-TAE226-0.37
Homo sapiens, Enrichr library LINCS L1000 Chem Pert

Set type: genes differentially expressed after treatment with a drug or compound
Resource: https://clue.io/

Up-regulated or higher (5):
CEACAM6 CRABP2 ERBB2 FOXO4 GSN

Down-regulated or lower (5):
ASNS, GRWD1, IL13RA2, RAD23B, SPARCL1
